# Bestatin_CHP-212

Organism: Homo sapiens
Source: Harmonizome dataset Tahoe Therapeutics Tahoe 100M Perturbation Atlas
Set type: drug perturbation
Association: gene-drug perturbation associations by differential expression of gene following drug perturbation
Measurement: gene expression by RNA-seq

Bestatin perturbation in CHP-212 cell line (Tahoe Therapeutics)

Increased expression (100):
IGF2 FAM13A MEF2A SOS1 ADGRG6 SEPTIN9 TOB1 MXI1 UBAP2L HIF1A ZMIZ1 FNDC3B RAB18 ERRFI1 HELZ GBE1 SBF2 NRIP1 ZNF654 PDGFRB MAP3K1 YWHAZ PCBP3 C1orf21 PHC3
RAB6A KLF6 TET2 SCLT1 PLCXD1 GPC5 PFKFB4 PDS5B BLTP1 TNRC6A DDX3Y FNBP1 ARRDC3 LRRFIP2 PPP1CB SOCS5 TENT2 MARCHF6 CAMK2D CENPC TOP2A CEP95 ESYT2 YME1L1 ASCC3
NEK7 NUP58 SLC6A6 SETD2 NPEPPS RPS6KC1 TOP2B UBA6 OGT FHIP1A HDAC5 ELL2 INSIG2 IPMK AKAP10 RREB1 NOTCH1 MLLT10 YEATS2 SNAPC3 EPAS1 ZNF292 ANAPC5 TEX10 PUM2
HMGCR CDK19 CDH10 RASSF8 RYBP REV3L YTHDF3 KCTD3 PIK3C3 DDIT4 DAND5 FAM168B SH3BP5 ORC4 SNX13 VIRMA MAP4K5 MKI67 MBTPS1 ITPKB HOOK2 CNOT6L TRPA1 USP12 B3GALT1

Decreased expression (100):
- DDX1 (DEAD-box helicase 1)
- GAPDH (glyceraldehyde-3-phosphate dehydrogenase)
- VIM (vimentin)
- PTMA (prothymosin alpha)
- VCL (vinculin)
- RPL23 (ribosomal protein L23)
- LSAMP (limbic system associated membrane protein)
- HSP90B1 (heat shock protein 90 beta family member 1)
- SYT1 (synaptotagmin 1)
- NALF1 (NALCN channel auxiliary factor 1)
- ACTG1 (actin gamma 1)
- TPT1 (tumor protein, translationally-controlled 1)
- RPS6 (ribosomal protein S6)
- TMSB10 (thymosin beta 10)
- RPL19 (ribosomal protein L19)
- FMN1 (formin 1)
- RPLP1 (ribosomal protein lateral stalk subunit P1)
- BPTF (bromodomain PHD finger transcription factor)
- PRKCA (protein kinase C alpha)
- RPL35A (ribosomal protein L35a)
- FTL (ferritin light chain)
- RPS27A (ribosomal protein S27a)
- EEF2 (eukaryotic translation elongation factor 2)
- HSP90AB1 (heat shock protein 90 alpha family class B member 1)
- RPL37A (ribosomal protein L37a)
- COL1A1 (collagen type I alpha 1 chain)
- RPL34 (ribosomal protein L34)
- RPL31 (ribosomal protein L31)
- RPS3 (ribosomal protein S3)
- RPS12 (ribosomal protein S12)
- PABPC1 (poly(A) binding protein cytoplasmic 1)
- RPL9 (ribosomal protein L9)
- LPIN1 (lipin 1)
- HSP90AA1 (heat shock protein 90 alpha family class A member 1)
- POTEF (POTE ankyrin domain family member F)
- EIF1 (eukaryotic translation initiation factor 1)
- PDIA3 (protein disulfide isomerase family A member 3)
- LINGO2 (leucine rich repeat and Ig domain containing 2)
- ZSWIM6 (zinc finger SWIM-type containing 6)
- TIMP2 (TIMP metallopeptidase inhibitor 2)
- N4BP2L2 (NEDD4 binding protein 2 like 2)
- AHNAK (AHNAK nucleoprotein)
- RPS17 (ribosomal protein S17)
- VMP1 (vacuole membrane protein 1)
- RPS24 (ribosomal protein S24)
- IMMP2L (inner mitochondrial membrane peptidase subunit 2)
- RPS19 (ribosomal protein S19)
- LUC7L3 (LUC7 like 3 pre-mRNA splicing factor)
- DPH6 (diphthamine biosynthesis 6)
- UBC (ubiquitin C)
- RPS14 (ribosomal protein S14)
- P4HB (prolyl 4-hydroxylase subunit beta)
- RPS23 (ribosomal protein S23)
- TAS2R14 (taste 2 receptor member 14)
- TRIB2 (tribbles pseudokinase 2)
- HSPA5 (heat shock protein family A (Hsp70) member 5)
- TLE4 (TLE family member 4, transcriptional corepressor)
- ZNF609 (zinc finger protein 609)
- ZFAND3 (zinc finger AN1-type containing 3)
- RPS13 (ribosomal protein S13)
- KTN1 (kinectin 1)
- NPM1 (nucleophosmin 1)
- RPL12 (ribosomal protein L12)
- RPL7A (ribosomal protein L7a)
- B2M (beta-2-microglobulin)
- EXT1 (exostosin glycosyltransferase 1)
- APLP2 (amyloid beta precursor like protein 2)
- PDE4D (phosphodiesterase 4D)
- HNRNPC (heterogeneous nuclear ribonucleoprotein C)
- GNAS (GNAS complex locus)
- MCL1 (MCL1 apoptosis regulator, BCL2 family member)
- RNF213 (ring finger protein 213)
- EEF1D (eukaryotic translation elongation factor 1 delta)
- ATXN1 (ataxin 1)
- HNRNPA1 (heterogeneous nuclear ribonucleoprotein A1)
- ANKRD11 (ankyrin repeat domain 11)
- RPS27 (ribosomal protein S27)
- ENO1 (enolase 1)
- EGR1 (early growth response 1)
- RPS16 (ribosomal protein S16)
- RPL11 (ribosomal protein L11)
- RPS25 (ribosomal protein S25)
- FRMD4A (FERM domain containing 4A)
- RPLP2 (ribosomal protein lateral stalk subunit P2)
- RPL13A (ribosomal protein L13a)
- RABGEF1 (RAB guanine nucleotide exchange factor 1)
- TCF7L2 (transcription factor 7 like 2)
- AGAP1 (ArfGAP with GTPase domain, ankyrin repeat and PH domain 1)
- NAP1L1 (nucleosome assembly protein 1 like 1)
- TPM1 (tropomyosin 1)
- CHD9 (chromodomain helicase DNA binding protein 9)
- UQCRB (ubiquinol-cytochrome c reductase binding protein)
- RPS29 (ribosomal protein S29)
- ANXA2 (annexin A2)
- S100A9 (S100 calcium binding protein A9)
- RPS20 (ribosomal protein S20)
- RPS8 (ribosomal protein S8)
- SLC38A2 (solute carrier family 38 member 2)
- NPAS2 (neuronal PAS domain protein 2)
- RPL26 (ribosomal protein L26)
